# BRD-K37687095_AZD-8330_A375_24_h_0.37_um

Organism: Homo sapiens
Source: Harmonizome dataset LINCS L1000 CMAP Signatures of Differentially Expressed Genes for Small Molecules
Set type: small molecule perturbation
Association: gene-small molecule associations by differential expression of gene following small molecule perturbation
Measurement: gene expression by L1000 assay

Increased expression (199):
UBXN4, RGS1, AUH, MFAP5, KDM5D, CAV2, ATRAID, TAGLN, ATF3, OPTN, IFITM1, TP63, SOD2, VAV3, TSPAN31, ARL6IP5, GLUL, PCP4, HLA-E, GBP1, FILIP1L, SCNN1A, PYCARD, GSN, YPEL5,
CITED2, TFAP2A, MINDY1, PROM1, CX3CR1, H2AC6, CCDC92, GBP2, GOLGA8H, F13A1, VTCN1, ABAT, STON1, SPTSSA, CRYAB, SAT1, IGF1, PTGS1, DCN, ATP1A2, ORAI3, BEX4, H1-2, CBLB, VWA5A,
ASS1, DECR1, RABGAP1L, DENND2B, PBXIP1, CPQ, TPP1, OGN, ABCA8, RABAC1, C1RL, FCGBP, TTC39A, DDR1, QPCT, GATA6, RHOQ, EFEMP2, POLI, ANKRD6, TOX, LXN, OXTR, GPM6B, LUM,
SNAI2, NFIL3, MEIS2, ACKR3, FEZ1, NFKBIA, H2BC5, PLEKHA5, TMOD1, C3, SELENBP1, PIK3R1, LOX, PDGFD, RARRES1, EFNA1, RTN2, POLD4, DDX3Y, TLE4, GJA1, SOX2, MEF2C, UCP2, MN1,
MAGED2, SOX4, DDX60, TRIM22, DNAJB2, METRN, VPS13C, SCRG1, LMOD1, DHRS1, TPD52L1, ANGPT1, DMAC2L, COL1A2, TMT1A, SLC67A1, MYL9, IRF9, SCGB2A1, SULT1A1, AQP1, BTG2, AHNAK2, PRUNE2, HCFC1R1,
NUPR1, LIMK2, ST6GALNAC2, ITM2B, ADIRF, F11R, TPM2, ARMCX2, C1R, SSPN, SULF1, OBSL1, GSDMB, SPON2, ANXA4, SH3BGRL, JUN, SLC6A8, NRCAM, TYROBP, CCN3, CFB, 1060P11.3, KLHL24, MAOA,
LMBRD1, SMARCD3, CASP1, PTN, ATP1B1, MATN2, VAMP1, ACTG2, NSG1, NCAM1, SYNE2, PTGIS, MTSS1, EIF1AY, OLFML2A, SPATA20, PTGER4, MVP, IFI6, SCG5, ABLIM1, IGFBP5, FKBP1B, TNFSF10, COL11A1,
CD200, CCND2, LY96, MYLK, MAF, GAS1, LAMP2, TM7SF2, SERPINF1, TRPS1, GPRC5B, RARRES2, BST2, PDCD4, MXRA5, NEAT1, A2M, SULT1A2, OSR2, ISYNA1, THBS2, GPNMB, OSBPL9, TRIM2

Decreased expression (162):
ADRB2, ALDH1A3, AMD1, ANP32E, ANXA3, APOBEC3B, ASF1B, ATAD2, AURKA, AURKB, BIRC5, BOP1, BRCA1, CCDC86, CCNA2, CCND1, CD24, CDC20, CDC6, CDK1, CDK2, CEMIP2, CENPA, CENPE, CENPN,
CEP55, CIT, COL4A2, CSGALNACT1, CST1, CXCL1, DBF4, DCBLD2, DKK1, DLGAP5, DNMBP, DTL, DUSP4, DUSP5, DUSP6, ECT2, EFHD2, EIF4E, EIF4EBP1, ENC1, ENO1, EPHA2, EREG, ETV1, ETV4,
ETV5, EXO1, FABP5, FCN1, FEN1, FKBP11, FOSL1, GAL, GDF15, GINS2, GPRC5A, GTSE1, HES1, HJURP, HMGA1, HMGA2, HMGB2, HSPA8, HSPH1, IER3, IGFBP3, IGHD, IGHM, IGKV4-1, ITGB5,
KIF14, KIF18B, LIF, LIG1, LMNB1, LMNB2, MAD2L1, MAFF, MALL, MCM10, MCM3, MCM4, MCM7, MCUR1, MGLL, MKI67, MTHFD2, MYBL1, MYBL2, MYO10, NCAPG, NEIL3, NET1, NETO2, NFATC3,
NOP56, NRGN, NT5E, PA2G4, PAICS, PBK, PFKP, PGC, PHLDA1, PHLDA2, PLAUR, PMAIP1, PNP, POLE2, POLR1G, PPARG, PPAT, RACGAP1, RFC2, RRM2, RRS1, S100A9, SEH1L, SFN, SHCBP1,
SLC20A1, SLC39A8, SLC43A3, SLCO4A1, SMAGP, SMC4, SMURF2, SPC25, SPRR3, SPRY2, SPRY4, SPTAN1, SRM, SRSF7, STX1A, SUV39H1, TACC3, TCL1A, TIPIN, TLR4, TM4SF1, TMPO, TNFRSF12A, TOP2A, TPX2,
TRIP13, TSPAN8, TUBB, TUBB3, TUBB4B, TYMS, UAP1, UBE2C, UBE2S, UCK2, YKT6, ZWINT
